Gene list: BRD-K47599661
Species: Homo sapiens
Database: Harmonizome dataset LINCS L1000 CMAP Chemical Perturbation Consensus Signatures
Set type: small molecule perturbation
Association: gene-small molecule associations by differential expression of gene following small molecule perturbation
Measurement: gene expression by L1000 assay

Increased expression (229):
SNRPF, EPHB4, PKIG, RASGRP2, ATF5, CANT1, PPARA, TEX14, NR1D2, EPS15L1, LIPG, ATP5F1D, GID4, DSC2, RALA, XYLT1, GNA12, RNPS1, CDC45, LST1, RAB8B, ALDH4A1, VNN2, ITGA1, RNASEH2B,
WASL, SCAI, CD320, TXNL4B, PLEKHM2, ZNF444, APOC2, AKR7A2, GM2A, SPINK2, GRB2, MTTP, SEC61G, RABL3, ENTREP2, PPCDC, INTS6, ATP6V1D, ZNF668, DUOX2, KPTN, CNGB1, PRMT2IP, CAMK2N1, NELL1,
TMEM184C, ASGR1, MMP10, CAPZB, ZNF148, TRIB3, DDIT3, BRCA2, EDNRA, CHGA, CCL11, SEPTIN6, CDADC1, BBX, PRKAB2, PPARGC1A, CWH43, IFI6, JAM2, ISG15, CBX4, ATP5MJ, GAPVD1, RAP2A, COPS7A,
ABHD5, IL1RN, UQCR11, TIMM13, GRPEL1, MT1G, MAPKBP1, DIO2, SLC2A2, NUDT15, SHISAL1, IL33R, CRBN, JMJD6, ATP5PD, BSG, RPL36, WBP4, INHA, SMIM7, SPINK4, ARK2N, MMP1, PIPOX, TAF13,
SPAG11B, ATP5F1E, MUC3A, EFNB2, SUPV3L1, MBNL3, PPM1E, SPRYD7, SCAPER, RND1, SULT2A1, AUNIP, PDXK, ISOC2, PRKCA, SERF2, EAF2, PIP5K1A, ZFYVE9, CAMK4, CDC34, TIMM44, LIN7A, TIPIN, CERT1,
A1CF, SLC66A2, AURKAIP1, BRPF1, ADGRE3, CHAC1, ADAM2, PCBP3, GSK3B, PTPRN, MRPL46, UQCRH, SAP30L, SREK1IP1, HUS1, SBNO1, MYL1, RCAN3, SLC24A3, USP32, CHD1, CDHR2, ORC6, CIAPIN1, IZUMO4,
CDKN2B, TIMM10, LILRP2, ZNF345, AKAP13, USPL1, SCNN1D, LAPTM5, NBEAL2, GID8, GAP43, SDS, ALDOB, SIKE1, MARCKSL1, UAP1L1, MXRA7, AIF1, TSLIG2, GREM1, PPFIA3, TULP2, KRAS, TRIM23, MUC2,
ATOX1, RAD51, EMC8, TPD52L2, BPTF, SLC2A5, CEP70, TIGAR, KDM5A, IP6K1, MBOAT7, CAMKK2, AQP9, NDUFAF5, IQGAP2, POP7, NLGN3, PAH, DAAM1, BTF3P11, SOX30, ECHDC2, USP16, DNAJC3, AADAC,
HSD3B2, ZCCHC2, FAM13B, RHCG, ADGRE2, CDO1, PPY, SCNM1, CCR4, ATAD5, TUBD1, BNIP1, MTF2, CXCL6, CYP3A4, SLC8A2, REG3A, SPATA6, COX6A1, UGT2B4, STX17, BASP1, CCDC15, REG1A, RAB20,
ERF, NUP85, ZBED4, IRF9

Decreased expression (296):
TPM1, LRPAP1, RUVBL1, FAT1, RPS3A, GALE, JPT2, CTCF, PCNX2, CBX1, PYCR1, PROP1, SHTN1, HCP5, SZT2, UBE2C, L3MBTL1, PIP, TMEM109, YWHAB, UBE4A, GLRX, POU6F1, ELOVL5, PATJ,
DHX9, RPS14, CSNK2A2, PPIEL, SRPK1, ATRX, RPA1, TDRD12, TLX1, ALDH18A1, MUC1, NUCB2, PSMB1, ENTPD3, TRIM44, PRAMEF12, CCNO, HLA-DOB, ANP32E, RPS13, APOL1, LBR, CDK2, RNPEP, FAM149A,
FIG4, U2SURP, DHX8, SLC13A3, DLX6, TRO, KIF25, UBA5, PIAS3, MED12, FDFT1, DDB2, HTATSF1, TPD52L1, ITGA10, MAGED2, YWHAZ, NSF, RASGRF1, NEIL1, EXT2, LY75, HSD17B10, RPL4, APOD,
NUP88, AGMAT, BTF3, RPL37, MCM3, SLC22A5, AP1M2, PPT1, DTNB, RBPJL, CD8B, ZBED5, POGK, EIF3E, HLA-C, MCCC2, POM121L2, PIR, HNRNPDL, PLCB4, CDK5RAP2, BMP4, AQP5, CUL7, RPS25,
CBX5, HOXB2, SCMH1, GPRC5D, CPOX, AMHR2, THNSL2, LINC01963, DYNC1I1, VPS26A, AQP6, NBR1, MOB1A, FRMD4A, DCHS2, DDX21, ECPAS, CCT6A, STEAP3, TSPYL1, ACAN, ZNF783, AP1G2, CST5, ELOVL1,
MACROH2A2, HOXB5, ZMYND8, SNF8, UCP2, CTNNA1, CDHR1, NFIX, EFHD1, AFTPH, LPO, TMBIM6, NAAA, IVNS1ABP, NRXN3, UBE2A, DPP3, METTL13, CLK2, TOMM34, PTDSS1, SLC5A7, DPEP1, ATP1B1, CASR,
PRB3, TRAF5, PEX7, SPDEF, SEMA4F, HLA-DQB2, ELP3, TSN, PHB1, CEP41, ALDH5A1, REC8, H2BC5, PNMT, RBM26, PABPC1, BACE1, BIRC7, CLCN2, HOXB6, LIG3, NUP43, KHDRBS1, MPZL2, ARTN,
ME1, INE1, PCMT1, DPH2, EDAR, TGOLN2, TLK1, RAB6A, CDH1, CPT1A, WWP2, F13A1, GOT2, TTC19, NENF, GPR143, GNL1, GJC2, USP24, PLEKHS1, CNTN2, CSE1L, RPL6, BTN3A2, YWHAQ,
SF3B1, PPCS, TMEM131, ERMP1, RALBP1, ABCA5, KDSR, SLC24A1, BUB3, TOMM20, SINHCAF, CTC1, RPL3, HHAT, FNBP4, HTR5A, SMNDC1, CRKL, ADAT1, POLR2B, TFDP3, PSEN2, TNR, SCAMP3, TYR,
PDYN, PRB4, MRPL12, PIGT, ARFIP1, MAGEF1, RABGGTA, HEG1, IFNA17, MYO9A, UGP2, H2BC9, CACNA1I, MAGEA3, ERMAP, CEP250, UFC1, PPP2R3A, NCAPD2, ADAMTSL4, PLEKHA6, FGF5, SLFN12, HCG9, DRAP1,
CA5B, PRKDC, SEPTIN11, SYT13, ITGB7, FUT2, NASP, PTGIR, TTC39A, STATH, KRT15, EYA1, KCNS3, MDN1, ZNF671, SIPA1L1, KEAP1, PLEKHB1, ANK3, TRPV4, RPS5, DPP8, ACSL5, ATM, FXYD3,
ALCAM, YWHAH, TRIP12, CYBC1, KIR2DL4, TTC21B, ELAC2, HMGB3, RPS6KA5, PDE1B, CHST1, LRP12, TCF4, PSD3, JAK1, ZNF83, PRAMEF11, DENND2D, PSMD11, C1GALT1C1, F8
